Hipscs Unravel Ventricular Non-Compaction GSE63161 2
Homo sapiens, Enrichr library RNAseq Automatic GEO Signatures Human

Study: GSE63161
Set type: genes differentially expressed between conditions of a GEO RNA-seq study

Up-regulated or higher (250):
AC009065.1, AC104131.1, ACTBP6, ACTG1, ACTN1, ACTN4, ADA2, ADAM19, ADAMTS15, ADGRA2, AGAP7P, AJUBA, AMOTL2, ANKRD30BL, ANO9, APLNR, APOE, APRT, ARFGAP1, ARHGAP23, ARL4D, ARPC4, ARSI, ASPHD1, ATG101,
ATP6V0B, BAK1, BCAR1, BMP1, BMP2, BMP4, BOK, C1orf198, CALB2, CAVIN1, CBLN2, CCDC80, CCDC85B, CCN1, CCN2, CDC42EP1, CDC42EP2, CDH11, CDK2AP2, CDKN1A, CES1, CHPF, CNN2, COL1A1, CORO1B,
COTL1, COX7A1, CPNE7, CRB3, CREB3, CREB3L1, CSPG4, CSRNP1, CSRP1, CTU2, CXCR5, CYB5R1, DAPK3, DBN1, DDAH2, DOHH, DSC3, DUSP6, DUSP8, ECM1, EEF1A1P31, EEF1A1P6, EHD1, ELOVL1, EPHA2,
EPPK1, ETV4, ETV5, EVA1B, FGFR2, FIBIN, FLNA, FLNB, FOSL1, FOSL2, FSCN1, FST, FSTL3, FTL, FZD7, GADD45B, GADD45G, GARIN1B, GDF6, GLIPR2, GNRHR2P1, GPC1, GPRC5C, GSTO1, HCG4P5,
HDAC7, HES4, HLA-B, HLA-DRB5, HOPX, IER3, IFFO2, IGF2, IGFBP3, IGFBP7, IL11, ISG15, ISM2, ITGA3, ITGB5, JOSD2, KCNG1, KIFC3, KIRREL1, KRT18, KRT8, LACC1, LAMA5, LGALS1, LIF,
LMCD1, LRRC32, LRRN4, LSR, LYNX1, MAFF, MCAM, MGLL, MICA, MICALL1, MIIP, MMP14, MRPL52, MRTFA, MT1F, MT1G, MT1M, MT1X, MT2A, MTCO2P2, MTHFS, MXRA8, MYDGF, MYL12B, MYLK,
MYO1D, MYRF, NBL1, NECTIN2, NFKBIE, NIPAL4, NNAT, NOL6, NOVA2, NPPB, NR4A1, OXER1, P3H3, PAX1, PCDH8, PCDHB5, PCDHGA7, PCSK7, PDGFB, PDLIM2, PDLIM7, PENK, PGA4, PHLDA2, PHLDA3,
PI4K2B, PIEZO1, PITPNM1, PITX1, PKP3, PLK3, PLXNA1, PPP1R15A, PPP1R18, PRSS23, RASL11B, RGS2, RGS4, RHOD, RP11-1035H13.3, RP11-201K10.3, RP11-2C24.9, RP11-309L24.6, RP11-456N14.6, RP11-542C16.2, RP11-7F17.1, RP4-706A16.3, RPL18AP3, RPL21P119, RPS14,
RPS29, RRP12, S100A3, SCARF2, SEC61B, SELENOM, SERPINE1, SH3BGRL3, SHROOM1, SLC2A6, SLC30A2, SLC39A1, SLC4A2, SLC52A2, SLITRK4, SORBS3, SPATS2L, SPOCD1, SPRR3, SPRY4, SRC, SST, SYNM, TENT5B, TFPI2,
TGFB1I1, THBS1, THBS3, TIMM17A, TMED9, TMEM185AP1, TMEM208, TMSB4X, TNFRSF12A, TRABD2B, TRMT61A, TRPV2, TUBB3, TUBB6, UBE2SP1, VASN, VASP, VSIR, WDR18, WTIP, YRDC, ZNF408, ZNF469, ZNF622, ZYX

Down-regulated or lower (250):
ABAT, ABCA8, ABLIM2, AC011043.1, AC090094.1, AC090498.1, AC093642.5, ACACB, ADAMTS19, ADAMTS6, ADD2, ADGRD1, ADGRL1, ADRA2B, AL049829.1, AL135791.1, ALDOC, AMHR2, ANGPT1, ANK3, APOBEC3B, ARHGAP26, ART3, ATOH8, ATP1B2,
BCHE, BMP5, BNIP3, C1orf105, C1QTNF4, CACHD1, CACNA1G, CACNA2D2, CACNB2, CALCOCO1, CAMK1G, CAMK2A, CARMIL1, CAT, CDCA7L, CEP192, CFAP221, CHEK2, CLIC5, COL14A1, COQ8A, CORIN, CPNE5, CTTNBP2, CYB5A,
DAB1, DCAF6, DNAJC5G, DOCK2, DPYSL5, DRD1, DYNC2I1, EEF2K, EFHC2, EFNB3, EGFEM1P, ENOSF1, EYA2, FAM124A, FAM13C, FAXDC2, FGF11, FKBP5, FOXO6, FOXRED2, FREM2, FSD2, FXYD6, GCOM1, GGT3P,
GJA3, GJA5, GPSM2, GRAMD1B, GS1-114I9.3, GSTA4, GSTM2, GTF2H2C_2, HADH, HAND2, HCN1, HERC2P2, HEY2, HIF3A, HMMR, HRH2, HSD17B4, HSD17B7P2, ICAM4, IFIT1, IGFBP5, IGLON5, IRX1, IRX4, ISOC1,
JAKMIP2, KCNH7, KCNQ1, KDM6B, KIF13A, KIF20A, KLF9, KLHL13, KLHL14, KLHL3, KLHL41, KNTC1, LAMA2, LAMA4, LINGO1, LLNLR-285B5.1, LPCAT4, LUC7L3, MAP2K6, MAPK4, MAST1, MB, MCC, MCF2L, MLIP,
MTARC2, MTIF3, MTRNR2L1, MTRNR2L11, MTSS1, MTUS1, MTUS2, MYCN, MYH4, MYH6, MYOM2, MYPN, MYZAP, NMNAT3, NREP, ODAM, OTOGL, PAN2, PCDHAC2, PCDHB10, PCDHB9, PCDHGB6, PDE1B, PDE1C, PDGFD,
PDPR, PEG10, PHACTR3, PHF21A, PIERCE2, PLCL2, PLEKHA5, PLEKHG1, PLEKHG4B, PLXNA4, PNISR, PPFIA4, PPP1R1A, PPP1R3E, PPP2R2B, PRDM16, PREX2, PRIMA1, PRKCH, PRMT8, PRR36, PRRG3, PRUNE1, PTPRK, PTPRN2,
PYGM, PYROXD2, PZP2P, RASSF5, RBFOX1, RBL2, RCAN2, RGS8, RNF144A, RNF150, RNF157, RP11-124L9.6, RP11-290H9.2, RP11-423H2.1, RP11-432B6.3, RP11-466H18.1, RP11-507K12.1, RP11-512M8.5, RPL23AP87, RPL3P4, RXRG, RYR2, SATB1, SCUBE1, SDK1,
SEMA6B, SEPTIN3, SERTM2, SFRP1, SIAH3, SKIDA1, SLC12A6, SLC29A1, SLC38A8, SMTNL2, SNCA, SOBP, SORD, SOSTDC1, SRL, SRP9P1, STUM, STX1B, SYNE2, SYT7, TACC2, TARBP1, TBX5, TCEA3, TECRL,
TMEM143, TMTC1, TNFRSF13B, TOP2A, TOP2B, TRDN, TRH, TSHZ2, TTLL1, TUBB4A, TXLNB, UBE2QL1, VCAM1, VSTM2L, WNK2, YPEL3, ZFP28, ZHX2, ZNF248, ZNF436, ZNF542P, ZNF558, ZNF582, ZNF583, ZSCAN5A
